Organism: Homo sapiens
Source: Enrichr library LINCS L1000 Chem Pert
Set type: genes differentially expressed after treatment with a drug or compound
Resource: https://clue.io/

Up-regulated or higher (94):
- ABCC8 (ATP binding cassette subfamily C member 8)
- ADAMTSL3 (ADAMTS like 3)
- AGO2 (argonaute RISC catalytic component 2)
- AHCYL2 (adenosylhomocysteinase like 2)
- AKIRIN2-AS1
- AKR1A1 (aldo-keto reductase family 1 member A1)
- ALPG (alkaline phosphatase, germ cell)
- ANKRD34C (ankyrin repeat domain 34C)
- ANXA11 (annexin A11)
- ANXA2P1 (annexin A2 pseudogene 1)
- ANXA2P2 (annexin A2 pseudogene 2)
- ARHGAP12 (Rho GTPase activating protein 12)
- ARMH3 (armadillo like helical domain containing 3)
- ASGR1 (asialoglycoprotein receptor 1)
- ATN1 (atrophin 1)
- B4GALT3 (beta-1,4-galactosyltransferase 3)
- BET1 (Bet1 golgi vesicular membrane trafficking protein)
- C6orf62 (chromosome 6 open reading frame 62)
- CACNA2D2 (calcium voltage-gated channel auxiliary subunit alpha2delta 2)
- CALM1 (calmodulin 1)
- CASP6 (caspase 6)
- CBR3 (carbonyl reductase 3)
- CCNB1 (cyclin B1)
- CCR1 (C-C motif chemokine receptor 1)
- CD8B (CD8 subunit beta)
- CDKN1C (cyclin dependent kinase inhibitor 1C)
- CFAP68 (cilia and flagella associated protein 68)
- CNNM3 (cyclin and CBS domain divalent metal cation transport mediator 3)
- COPS8 (COP9 signalosome subunit 8)
- COX7A2 (cytochrome c oxidase subunit 7A2)
- COX7B (cytochrome c oxidase subunit 7B)
- CPPED1 (calcineurin like phosphoesterase domain containing 1)
- CPSF4 (cleavage and polyadenylation specific factor 4)
- CUL4B (cullin 4B)
- CYLD (CYLD lysine 63 deubiquitinase)
- DCPH1 (damage control phosphatase 1)
- DDX27 (DEAD-box helicase 27)
- DNAH3 (dynein axonemal heavy chain 3)
- DNAJB4 (DnaJ heat shock protein family (Hsp40) member B4)
- DOCK6 (dedicator of cytokinesis 6)
- DPT (dermatopontin)
- DTNB (dystrobrevin beta)
- ELAC2 (elaC ribonuclease Z 2)
- ELK1 (ETS transcription factor ELK1)
- EPAS1 (endothelial PAS domain protein 1)
- EPS8 (EGFR pathway substrate 8, signaling adaptor)
- ESR1 (estrogen receptor 1)
- ETV2 (ETS variant transcription factor 2)
- EXT1 (exostosin glycosyltransferase 1)
- FBXO5 (F-box protein 5)
- FUBP1 (far upstream element binding protein 1)
- FYN (FYN proto-oncogene, Src family tyrosine kinase)
- GAR1 (GAR1 ribonucleoprotein)
- GATD3 (glutamine amidotransferase class 1 domain containing 3)
- GCLC (glutamate-cysteine ligase catalytic subunit)
- GHITM (growth hormone inducible transmembrane protein)
- GINS2 (GINS complex subunit 2)
- HBB (hemoglobin subunit beta)
- IFT81 (intraflagellar transport 81)
- IQCH (IQ motif containing H)
- ITCH (itchy E3 ubiquitin protein ligase)
- ITGB1BP1 (integrin subunit beta 1 binding protein 1)
- KAZN (kazrin, periplakin interacting protein)
- KCNA10 (potassium voltage-gated channel subfamily A member 10)
- KCNAB1 (potassium voltage-gated channel subfamily A regulatory beta subunit 1)
- KCND3 (potassium voltage-gated channel subfamily D member 3)
- KNG1 (kininogen 1)
- LIMCH1 (LIM and calponin homology domains 1)
- LMO4 (LIM domain only 4)
- MBD3 (methyl-CpG binding domain protein 3)
- MLEC (malectin)
- NAXD (NAD(P)HX dehydratase)
- NPM1 (nucleophosmin 1)
- NUP188 (nucleoporin 188)
- OGT (O-linked N-acetylglucosamine (GlcNAc) transferase)
- OR2J3 (olfactory receptor family 2 subfamily J member 3)
- PKP3 (plakophilin 3)
- PMP22 (peripheral myelin protein 22)
- PUDP (pseudouridine 5'-phosphatase)
- PWP1 (PWP1 homolog, endonuclein)
- RAD50 (RAD50 double strand break repair protein)
- STK38 (serine/threonine kinase 38)
- TAF4 (TATA-box binding protein associated factor 4)
- TUBB6 (tubulin beta 6 class V)
- UBR5 (ubiquitin protein ligase E3 component n-recognin 5)
- XK (X-linked Kx blood group antigen, Kell and VPS13A binding protein)
- ZSCAN18 (zinc finger and SCAN domain containing 18)
- ZSCAN2 (zinc finger and SCAN domain containing 2)
- ZSCAN5A (zinc finger and SCAN domain containing 5A)
- ZSWIM1 (zinc finger SWIM-type containing 1)
- ZWILCH (zwilch kinetochore protein)
- ZWINT (ZW10 interacting kinetochore protein)
- ZXDB (zinc finger X-linked duplicated B)
- ZXDC (ZXD family zinc finger C)

Down-regulated or lower (88):
ABCA2 ABCC2 ABCD3 ACAA1 AKTIP ANO10 ARID1A ARL2BP ASB8 ASGR2 ASIC3 ASMTL ATG4A ATP6V0A1 ATP6V1E1 AURKA BIRC3 BYSL CACTIN CANX CAPN10 CAPZB CCDC25 CCDC92 CCKAR
CD164 CDC25C CDV3 CEACAM5 CFLAR CHMP3 CHRD CLCA2 CLEC16A CNOT4 CPSF7 CTNND1 CYP3A43 DAPK1 DHX29 DNAJC9 DYNC2LI1 EDA EHD2 ELOVL6 GATA3 GINS3 GLP2R GM2A GPX1
GRM8 HERC6 HMOX2 HSPA1L HTR5A IFNGR1 IGF2R IGHM IKBKB ITGB5 ITM2B KDM4A KIF18B KIR2DL2 KRT12 KYAT3 LDHC MAGI1 MCOLN1 MLLT11 MRPL15 NRIP3 NSG2 NTRK2 NUBP2
OLFML2B P2RY14 PIP4K2C PLA2G15 PPFIBP2 PPIA PPP1CA PPP2R5D PRDM16 PSMG1 RADX SMYD3 STAT1

Gene list: CPC006 SW620 6H-quinacrine dihydrochloride dihydrate-10.0
